Organism: Homo sapiens
Source: Harmonizome dataset NIBR DRUG-seq U2OS MoA Box Gene Expression Profiles
Set type: drug perturbation
Association: gene-drug perturbation associations by differential expression of gene following drug perturbation
Measurement: gene expression by RNA-seq

Increased expression (3):
- APRT (adenine phosphoribosyltransferase)
- PPP4C (protein phosphatase 4 catalytic subunit)
- CCDC60 (coiled-coil domain containing 60)

Decreased expression (1):
- RPL11 (ribosomal protein L11)

Set: AF-20-MK39_0.01uM
Dose=0.01uM, Gabapentin, Calcium Channels (Voltage-Gated) alpha2/delta-2 Subunit Ligands;Calcium Channels (Voltage-Gated) alpha2/delta-1 Subunit Ligands targeting CACNA1D, CACNA2D1, CACNA2D2, CACNA2D3 (Novartis, 3446)
Link: https://pubchem.ncbi.nlm.nih.gov/compound/3446
